GSE239844 8 V 2 CRIZOTINIB HUMAN
Homo sapiens, Enrichr library RummaGEO DrugPerturbations 2025

Study: GSE239844
Set type: genes differentially expressed after treatment with a drug or compound
Resource: https://rummageo.com/

Up-regulated or higher (120):
ABCA3, PLEKHA5, HOXB5, WIPI1, FAM50A, NCOA4, NKX1-2, EFR3B, ZC4H2, ZFHX4, RAMAC, APBB1, CLSTN1, CLIC2, TOX4, BDKRB2, CGNL1, PLS3, DENND2C, CDH17, BCORL1, HAAO, TMEM242, OR6K3, TLN1,
TTC19, PRDM11, ZNF18, INPP4A, MYO5C, TENM3, TMSB4Y, MAVS, ACO1, SHANK2, FBLIM1, METAP2, CAPN13, KDM5D, PRKCZ, TPM1, KLF12, POF1B, SNRPN, HGSNAT, EPHA5, OCRL, GSPT2, RBMS2, ARHGEF7,
UTRN, RAB11FIP1, MED23, CPTP, EVC, LAG3, OOEP, PCDHA7, MTMR9, CARD11, SLC20A2, RPS4Y1, PTMS, EYA4, HOOK3, MYO6, LLGL2, VWA2, SVOP, MYO1E, CPNE2, HIF1AN, ADAM21, SEC14L5, PEX11B,
CLU, ASH2L, AP1M2, CLCN4, SLC22A1, EVPL, ATP6V1E1, LAMA4, PGAP4, SORT1, SVIL, SORBS3, ZFY, ANO2, ARX, ZDHHC2, VPS53, CAVIN2, DUOXA2, NKX2-1, PTPN3, HSPG2, DOP1A, CFLAR, TANC1,
TACSTD2, UTY, NCBP2L, MINK1, MFSD1, PPP3CA, KLHL20, LDAF1, PROC, MCCC1, MAPRE3, HDX, HOXD12, MFSD6, USP54, PAFAH1B1, POU2F3, DNAH5, VSTM1, UBAP2

Down-regulated or lower (133):
- CLPP (caseinolytic mitochondrial matrix peptidase proteolytic subunit)
- NAPRT (nicotinate phosphoribosyltransferase)
- KCND2 (potassium voltage-gated channel subfamily D member 2)
- CARM1 (coactivator associated arginine methyltransferase 1)
- ZNF709 (zinc finger protein 709)
- TMA16 (translation machinery associated 16 homolog)
- COL9A3 (collagen type IX alpha 3 chain)
- GCAT (glycine C-acetyltransferase)
- SLC52A2 (solute carrier family 52 member 2)
- ZNF625 (zinc finger protein 625)
- RPL9 (ribosomal protein L9)
- JRK (Jrk helix-turn-helix protein)
- ZNF582 (zinc finger protein 582)
- TPD52L1 (TPD52 like 1)
- NAA40 (N-alpha-acetyltransferase 40, NatD catalytic subunit)
- ZNF326 (zinc finger protein 326)
- PTK2 (protein tyrosine kinase 2)
- EEF1D (eukaryotic translation elongation factor 1 delta)
- FAM131C (family with sequence similarity 131 member C)
- PPT2 (palmitoyl-protein thioesterase 2)
- MAN1A1 (mannosidase alpha class 1A member 1)
- TFAP2A (transcription factor AP-2 alpha)
- FBXO2 (F-box protein 2)
- ETFB (electron transfer flavoprotein subunit beta)
- CHMP4B (charged multivesicular body protein 4B)
- NSMF (NMDA receptor synaptonuclear signaling and neuronal migration factor)
- NTMT1 (N-terminal Xaa-Pro-Lys N-methyltransferase 1)
- STK4 (serine/threonine kinase 4)
- VAV3 (vav guanine nucleotide exchange factor 3)
- PABPN1 (poly(A) binding protein nuclear 1)
- ZNF57 (zinc finger protein 57)
- TBX3 (T-box transcription factor 3)
- TOP1MT (DNA topoisomerase I mitochondrial)
- ZNF440 (zinc finger protein 440)
- ZNF141 (zinc finger protein 141)
- MRPS15 (mitochondrial ribosomal protein S15)
- PARP2 (poly(ADP-ribose) polymerase 2)
- RBM8A (RNA binding motif protein 8A)
- CYP2C18 (cytochrome P450 family 2 subfamily C member 18)
- NLGN1 (neuroligin 1)
- SH3GL2 (SH3 domain containing GRB2 like 2, endophilin A1)
- ST3GAL1 (ST3 beta-galactoside alpha-2,3-sialyltransferase 1)
- RHBDL3 (rhomboid like 3)
- TMEM126A (transmembrane protein 126A)
- IGLON5 (IgLON family member 5)
- SLC39A4 (solute carrier family 39 member 4)
- CHRAC1 (chromatin accessibility complex subunit 1)
- TPT1 (tumor protein, translationally-controlled 1)
- NQO2 (N-ribosyldihydronicotinamide:quinone dehydrogenase 2)
- ANKRD12 (ankyrin repeat domain 12)
- COL13A1 (collagen type XIII alpha 1 chain)
- GSDMC (gasdermin C)
- NECTIN1 (nectin cell adhesion molecule 1)
- ST6GALNAC4 (ST6 N-acetylgalactosaminide alpha-2,6-sialyltransferase 4)
- RASL10B (RAS like family 10 member B)
- ZNF701 (zinc finger protein 701)
- CDC42EP4 (CDC42 effector protein 4)
- NDUFA2 (NADH:ubiquinone oxidoreductase subunit A2)
- ZNF502 (zinc finger protein 502)
- ZNF229 (zinc finger protein 229)
- ZNF77 (zinc finger protein 77)
- ARHGAP10 (Rho GTPase activating protein 10)
- DPH5 (diphthamide biosynthesis 5)
- FGFR1 (fibroblast growth factor receptor 1)
- FYB1 (FYN binding protein 1)
- TBC1D24 (TBC1 domain family member 24)
- ZNF799 (zinc finger protein 799)
- ZNF572 (zinc finger protein 572)
- ACTR3B (actin related protein 3B)
- DYM (dymeclin)
- MRPS33 (mitochondrial ribosomal protein S33)
- ACSL3 (acyl-CoA synthetase long chain family member 3)
- GATA2 (GATA binding protein 2)
- ENG (endoglin)
- BCL2L2 (BCL2 like 2)
- ASAP1 (ArfGAP with SH3 domain, ankyrin repeat and PH domain 1)
- NLRP2 (NLR family pyrin domain containing 2)
- MEN1 (menin 1)
- ZNF823 (zinc finger protein 823)
- STRBP (spermatid perinuclear RNA binding protein)
- TRAPPC2 (trafficking protein particle complex subunit 2)
- KRABD1 (KRAB domain containing 1)
- YEATS4 (YEATS domain containing 4)
- JAK3 (Janus kinase 3)
- NUP54 (nucleoporin 54)
- COMMD10 (COMM domain containing 10)
- C16orf86 (chromosome 16 open reading frame 86)
- CPSF1 (cleavage and polyadenylation specific factor 1)
- TUT1 (terminal uridylyl transferase 1, U6 snRNA-specific)
- ZNF813 (zinc finger protein 813)
- LRP3 (LDL receptor related protein 3)
- ZNF10 (zinc finger protein 10)
- SLN (sarcolipin)
- HAS2 (hyaluronan synthase 2)
- CCNI (cyclin I)
- POLR2G (RNA polymerase II subunit G)
- RTN4RL1 (reticulon 4 receptor like 1)
- FMNL2 (formin like 2)
- ARL2 (ARF like GTPase 2)
- BCL2L12 (BCL2 like 12)
- ENTR1 (endosome associated trafficking regulator 1)
- CPM (carboxypeptidase M)
- SLC17A9 (solute carrier family 17 member 9)
- STX10 (syntaxin 10)
- RTL5 (retrotransposon Gag like 5)
- DIDO1 (death inducer-obliterator 1)
- ZNF570 (zinc finger protein 570)
- PRICKLE2 (prickle planar cell polarity protein 2)
- ADCY8 (adenylate cyclase 8)
- EIF4EBP3 (eukaryotic translation initiation factor 4E binding protein 3)
- SACK1H (scaffolding CK1 anchoring protein H)
- RAB36 (RAB36, member RAS oncogene family)
- CMBL (carboxymethylenebutenolidase homolog)
- MAF1 (MAF1 negative regulator of RNA polymerase III)
- AEBP1 (AE binding protein 1)
- PGAP2 (post-GPI attachment to proteins 2)
- CDH11 (cadherin 11)
- PSMG4 (proteasome assembly chaperone 4)
- SACK1B (scaffolding CK1 anchoring protein B)
- CFDP1 (chromatin remodeling protein CFDP1)
- EEF1A2 (eukaryotic translation elongation factor 1 alpha 2)
- CAPN7 (calpain 7)
- GTPBP6 (GTP binding protein 6)
- TMEM200A (transmembrane protein 200A)
- ADNP2 (ADNP homeobox 2)
- IL20RA (interleukin 20 receptor subunit alpha)
- SNAPC1 (small nuclear RNA activating complex polypeptide 1)
- DPM2 (dolichyl-phosphate mannosyltransferase subunit 2, regulatory)
- GALP (galanin like peptide)
- PSMG2 (proteasome assembly chaperone 2)
- QNG1 (Q-nucleotide N-glycosylase 1)
- PIK3C2A (phosphatidylinositol-4-phosphate 3-kinase catalytic subunit type 2 alpha)
- FGF21 (fibroblast growth factor 21)
